# CRCGN015_MCF10A_48H:M17

Organism: Homo sapiens
Source: Harmonizome dataset Carcinogenome Chemical Perturbation Carcinogenicity Signatures
Set type: small molecule perturbation
Association: gene-small molecule perturbation associations by differential expression of gene following small molecule perturbation
Measurement: gene expression by L1000 assay

cadmium chloride 33.43 um perturbation at 48 h in MCF10A (Carcinogenome)

Increased expression (34):
HMOX1, GLRX, TXNRD1, MLLT11, HBA1, HSPA1A, CASP2, CRYZ, PILRB, TICAM1, OSTF1, FCGR1A, PCDHB16, PSMB10, HMGCS1, MVP, LY96, SQSTM1, UBA52, EPHX1, MAPK9, UQCRQ, PANK2, SBNO1, CENPT,
CORO1A, C2CD2, HTD2, NDUFB5, ABCC4, FCGR3B, RIPPLY2-CYB5R4, COQ10B, MARCO

Decreased expression (54):
CDC20, UFM1, COG7, ENOPH1, HEBP1, PROSER1, ALG5, NUFIP1, APEX1, MRPS31, SAP18, EXOSC8, MED4, MT2A, RCBTB1, CDKL2, HMGB2, CYP4F12, MAP3K19, POLR3E, SNX17, TOE1, MRPL57, PRMT5, SMYD5,
MARK3, RFC3, RBM10, AKAP11, ESD, N4BP2L1, RBMX, NEK3, CTLA4, UBL3, BZW2, LAS1L, HSPH1, AAAS, SUPT20H, SELE, GPR52, NFKB1, KAT8, TSC22D3, DOCK1, HSPB1, HS1BP3, YBX1, GPALPP1,
GRWD1, GTF3A, TNK1, CENPE
